Set: RKI-1447
Species: Homo sapiens
Database: Enrichr library LINCS L1000 Chem Pert Consensus Sigs
Set type: genes differentially expressed after treatment with a drug or compound
Resource: https://maayanlab.cloud/sigcom-lincs/#/Download

Up-regulated or higher (242):
CLIC2, ANPEP, CD74, HSPA8, MT1E, CDHR1, CYC1, HNMT, FZD6, APMAP, MXI1, NAT1, NETO2, GREM1, LOXL1, FDXR, SESN1, PLXNB2, GSAP, DNAJA3, SLC26A2, DECR1, TOB1, RARRES1, AKAP12,
CAV1, VDR, MARCKS, NAAA, DLD, COMP, FLG, MYOF, CSTA, KRT7, TRIM22, ELANE, SERPINB2, IGFBP3, DDB2, RGS2, AQP3, EPHA3, ACOT7, CXCL12, AGRN, S100A7, G0S2, LRRC8D, TRIM14,
SCUBE2, EGR3, PNPO, PYCARD, SYBU, PFKM, CXCL14, COL4A5, TSNAX, GNAL, FBN1, SCRIB, CXCL6, HTATIP2, TOM1L1, CTSG, SOCS1, TNFRSF25, PUS7, ADCY9, KLHL21, KAT2B, MT1H, LGALS3BP, ASPH,
RMDN1, THBS1, CLGN, NR3C1, TMEM45A, STK17A, IGF1R, LST1, GSTM3, ALCAM, AREG, ABCC4, BICC1, BASP1, TNC, CFH, DEFB1, PDK4, SRGN, LY6D, SLC39A6, TMEM131, RUNX3, TNFSF10, ARHGAP29,
MYC, KLK8, PRPF4, IGF2BP2, FKBP4, ACAT1, PPL, IFRD2, PCNA, HBD, NET1, CSNK1A1, ITGA3, TXNDC9, AZU1, MT2A, GALNT10, BST2, AXL, DUSP4, RAB38, VEGFC, TGFA, MAPKAPK3, LEPROT,
LAPTM4B, TSPYL5, AK4, EFHC1, ERLIN2, PAN2, GAS1, KLF9, UROD, KRT17, NR4A2, SLC43A3, CPOX, NEFH, PIK3CD, THBD, TSPAN4, LOX, CYBRD1, CAV2, PSTPIP2, CSGALNACT1, ADAM9, PCYOX1L, ENPP2,
SIK1, RBP1, NTRK2, GLIPR1, ABAT, ALDH1A3, MT1X, AFF1, PDLIM4, EIF5A, STOM, RPS6KA1, GPD1L, EXT1, RRP12, ARNT2, MINPP1, PDZK1IP1, PRKAR2B, TWIST1, AMPD2, CA2, CFB, LONP2, PTER,
AOX1, SLC22A4, TFB2M, CITED2, CD86, SIRPA, DSE, EAPP, TXNIP, NOP16, SERPINE2, SLC22A5, CFD, TSPO, ARG1, ATP2B1, P4HTM, PLAC8, IDO1, INHBA, KLK7, BOP1, MAMLD1, LY75, SLC39A14,
HLTF, TRIP6, XK, NME3, EREG, CST6, RECK, ITGB5, ADIRF, JAG1, SLC4A4, PCGF2, PUF60, ADCY7, BIRC3, TM7SF2, PON2, HSD17B8, TM7SF3, GAA, MT1F, GPAA1, TMX1, CLU, FAM216A,
RCN1, SFRP1, CD40, IL15, CCR7, RABGGTB, SPRR2B, CLCA2, JAG2, WDR3, TFPI2, S100A2, ECHDC3, MT1HL1, PIGB, MT1G, IL15RA

Down-regulated or lower (245):
A2M, ABHD2, ABHD4, ACTG2, ADGRG2, ADM, AKIRIN1, AKR1C1, AKR1C2, ALDH1A2, ANGPT1, ANKRD10, ANP32E, AQP4, ARL6IP1, ARMCX6, ATF3, ATF4, ATP5MG, ATP9A, AURKB, AUTS2, BAALC, BLNK, BRD2,
C4BPA, CADM1, CAMTA1, CCDC88A, CCNB1, CD14, CD163, CD200, CD79A, CD99, CDCA3, CDCA8, CDH18, CDV3, CEACAM5, CEACAM6, CEBPG, CENPU, CHEK1, CHI3L1, CHI3L2, CIAPIN1, CLIC1, CNPY3, COPS7A,
CORO1A, CSTB, CTNNA2, CTSE, CTSK, CX3CR1, CYB5R2, CYP27A1, CYP4B1, DBI, DDAH1, DDAH2, DDIT3, DDX39A, DHFR, DKK1, DLC1, DNM1L, DNM3, DPYSL3, ECM1, EFHD1, EFNA1, EGFL6, ENO2,
EPB41L2, EPCAM, ESRP1, F5, FABP7, FCN3, FGFR3, FILIP1L, FOXA2, FOXG1, FOXM1, FXYD6, FZD5, FZD7, GAP43, GDPD5, GEM, GLO1, GLUL, GNAS, GNLY, GPM6B, GPNMB, GPX2, HACD1,
HEBP2, HERPUD1, HMG20B, HOPX, HOXB7, HPGDS, HSPB8, ID3, IFI6, IGF2BP3, IL13RA2, INSIG1, ITGA6, ITM2A, ITPKB, JAKMIP2, JUND, KLF6, LCK, LGR5, LMNB1, LMO4, LPIN1, LSS, MAP7,
MAPRE2, MARK1, MEF2C, MEX3D, MFAP3L, MGP, MKI67, MLLT11, MOXD1, MRPS16, MSX1, MUC5B, MYH11, NAGK, NCAM1, NDRG2, NEBL, NEU1, NKX3-1, NOX1, NQO2, NRN1, NTAN1, OAS1, OPHN1,
P2RX5, PAFAH1B3, PAX6, PCDH9, PCP4, PCSK1, PEA15, PLCH1, PLCXD1, PLEKHO1, PLK1, PLLP, POGK, POLR2C, POU2AF1, PPM1H, PRKD3, PROM1, PSRC1, PTN, PVALB, QPCT, RAB15, RAC1, RAD23B,
RELB, RETREG1, RGCC, RGS13, RGS17, RHOBTB3, RNF130, RPS5, S100A10, S100P, SCD, SCD5, SCRG1, SERF2, SERINC5, SERPINA3, SERPINB5, SERPINF1, SFTPA2, SFTPC, SFTPD, SHB, SKP2, SLC25A6, SLC47A1,
SLC6A14, SLC7A11, SLC7A7, SLCO4A1, SMAGP, SMYD3, SNX7, SPINK1, SPINK2, SQSTM1, ST18, STAP1, STMN1, STX3, SYNM, TBX2, TDO2, TDP2, TESC, TIE1, TIMP3, TMSB15A, TNFRSF17, TOX, TPI1,
TPM4, TRAPPC3, TSPAN8, TUBB, TUBB4B, UFC1, UGT8, VAT1, VCL, VSIG4, VSNL1, WFDC1, YBX1, YKT6, YWHAH, ZFP36, ZFP36L2, ZIC1, ZNF165, ZNF22
